Organism: Homo sapiens
Source: Enrichr library LINCS L1000 Chem Pert
Set type: genes differentially expressed after treatment with a drug or compound
Resource: https://clue.io/

Up-regulated or higher (25):
AKR1B10 BLNK CDKN1A CEACAM6 CEP57 CNOT4 COLEC12 CRELD2 DDIT4 ECM1 ERBB2 FHL1 IFRD2 LOXL1 PDIA3 PDLIM5 RGS5 SFRP1 TMEM45A TRPM4 TXNIP VDAC1 VNN1 XIST ZNF589

Down-regulated or lower (30):
ADD3 C3 CDKN1B CFB CHI3L1 CNN3 COPS7A CPD CXCL13 DDX3Y DKK1 FGFR2 FGFR3 FGG GAS2 GPRC5A KRAS MAGEB2 MAPKAPK5 MSMB MUC5B NPTX2 PGGHG PPM1H SCGB1A1
SERPINA1 SLC39A8 SOD2 SPON1 TBPL1

Gene set: LJP007 MCF7 24H-AT7867-1.11
